# AURKB

Organism: Homo sapiens
Source: Harmonizome dataset CM4AI KOLF21J CRISPRi Gene Perturbation Atlas
Set type: gene perturbation
Association: gene-gene perturbation associations by differential expression of gene A following perturbation of gene B
Measurement: gene expression by RNA-seq

aurora kinase B. This gene encodes a member of the aurora kinase subfamily of serine/threonine kinases. The genes encoding the other two members of this subfamily are located on chromosomes 19 and 20. These kinases participate in the regulation of segregation of chromosomes during mitosis and meiosis through association with microtubules. A pseudogene of this gene is located on chromosome 8. Multiple transcript variants encoding different isoforms have been found for this gene. [provided by RefSeq, Jan 2013] (NCBI Entrez Gene Database, 9212)

Increased expression (127):
HERPUD1 PPIP5K1 SEC14L2 MKS1 CTU2 SOCS1 ATP10A ABHD13 PCYT2 BEST1 CAMSAP3 C8orf58 IKZF3 CDC42EP2 SLCO4A1 MEGF9 MICAL2 HAS2 NRSN2 HLA-DOA CHST4 BMP7 ABCA5 ECSCR CLCN1
WFS1 SMARCD3 FNDC7 MFAP5 KLHDC8B PGAP3 SLCO4C1 DTX3L SYCE2 IL2RB B3GNT7 MX1 KIAA1671 EHD3 BTN1A1 LRRCC1 GLIPR1L1 MON1A SLC35A4 EMID1 CAPN2 MICOS13 CATSPERE CMKLR2 CCNP
ADCK2 GPATCH1 SEMA6C NECAB1 ZNF17 PLEKHG3 GUCA1A ZNF174 GGT1 EIF4A3 PPIL6 ZNF578 SHISAL2A SERHL2 SYP P2RX4 ALKBH7 ABHD12B MAGOH SLC35C1 MTFR2 HDAC10 ANKRD30BL CCL26 ENDOG
TMCC3 SERPINI1 RASL11B HLA-F ZNF418 KLHL17 KCTD17 SYT3 MOK NLGN4X UBXN10 ZNF513 CHST13 FGF1 HHIP ZKSCAN3 CDKAL1 MT1G CHRM2 MAFK TNFRSF10C ANKRD7 SOX30 ARL4D ZFP36
LOXL1 ZNF485 PROM2 DAPK2 IL10RB DLG2 FGF8 NRG1 CCT2 MRPS25 BAG4 WDR12 ZFAND1 MFAP4 SYDE2 RNF181 PAPPA MEX3D RITA1 GNG4 HELB CHCHD5 MYO1F LRRC58 ANK1
SETD5 SYN2

Decreased expression (170):
PRKCQ, METTL6, METTL14, KDR, GDI1, PIK3AP1, AP3M2, KLHL21, PGS1, KPTN, TXNIP, SUGP1, VARS2, CHST8, CLN3, ARHGAP23, DRC4, ST7, TSEN34, TMEM51, SCYL2, TAOK2, PYCARD, WDR54, CZIB,
FIBP, CCDC77, XRCC5, ACTR6, ST6GALNAC6, ANKRD16, ZNF518B, MTRF1L, IRAK1, ZNF614, CREBL2, C1orf216, RPS6KA4, PLEKHO2, MYBL1, RNPC3, CORO1A, THAP5, POPDC1, DHDH, RNF215, ZCCHC7, SLFN13, PID1, CACNA1E,
MED12, TTLL6, SLC16A5, ADGRG5, CADM2, IGFLR1, YIPF1, ZNF74, GIPC2, NOM1, LNPK, EEF1AKMT1, BICRA, WASHC2C, PIERCE1, PHAF1, TPRG1L, SPATA2L, SYT11, ARL5A, ARF1, GAS7, PRKCE, RPH3AL, FANCF,
RNF113A, MYT1, DVL1, POLD3, ITPRIP, PNPLA2, CNTRL, H2AC4, REV3L, STK32A, ZNF510, OSGEPL1, LRRC1, ARFRP1, NADSYN1, ZDHHC23, DENR, SNAPC2, SAP25, EVI5L, ZFHX2, DNAJC14, AP4E1, MXI1, SYNE1,
KIAA1549L, HNRNPA3, TMEM242, ERCC6, NPTX1, ACSS2, EIF1AD, RASSF4, EPB41L3, NT5M, LMBR1L, CCDC33, GALR1, GPR143, SSX2IP, ECHDC2, UBASH3B, TMEM39B, C19orf18, CHMP6, N4BP2L2, AKT1, GPR135, YWHAQ, YY1,
TPCN2, NUFIP2, GLDC, GTF3C2, PTPN2, WDR6, PUM3, FANCL, WBP11, ZDHHC8, NPW, SMUG1, POLI, CTIF, PAH, TZMP1, MEAK7, RAD51, ZBTB41, ASB13, EFS, ANKZF1, ERV3-1-ZNF117, MSRB3, ELK4,
SFT2D2, FNDC4, IL27RA, RUNDC1, CCDC15, HHLA1, ASPHD2, TIGD4, TATDN2, CGRRF1, TRO, RIPPLY3, PILRA, ZFP30, AFG2B, MAPK4, ALG10, ZNF410, CANX, PTGES2
